# Genes Changed In Pons Of 18 Week Old Atxn 1 154Q/2Q KI Mice Treated With ASO Vs Vehicle GSE114674

Organism: Homo sapiens
Source: Enrichr library HDSigDB Human 2021
Set type: gene signatures collected for Huntington's disease research
Resource: https://www.hdinhd.org/

Genes (33):
APOD CAB39L CARTPT CDKN1C CHRFAM7A CHRNA7 CNTN4 CNTN5 CNTNAP5 DCC DCHS2 DOK6 FAT3 GGH GPAM GPR26 KIF5A LIX1 LMX1A NCAN NECTIN1 NGEF NPTX2 NQO1 OPRM1
PLPP3 RHPN2 RHPN2P1 SHC3 SLC6A6 TENM2 VIP WDR72

Study: GSE114674
